# Arachidonamide

Organism: Homo sapiens
Source: Enrichr library LINCS L1000 Chem Pert Consensus Sigs
Set type: genes differentially expressed after treatment with a drug or compound
Resource: https://maayanlab.cloud/sigcom-lincs/#/Download

Up-regulated or higher (245):
PLA1A, GRB14, SLC47A1, ELANE, NCAPD2, MACF1, MGRN1, HOXB7, HOXA10, RFTN1, CLEC10A, HOXC4, DAPK1, EMX2, PDZK1, EXOSC4, PDZK1IP1, CDC20, POLR1D, CD34, PLEKHM1, HSPA1A, CITED2, WFDC1, MAPK1,
UGT2A3, OSR2, UQCRH, PUF60, HBB, TFPI2, LGALS2, CTNNA2, SOCS1, QPCT, LYZ, TKT, HLA-DMB, CSNK2A1, MAP7, PLIN2, FBXO21, MPPED2, JAG1, LRPPRC, F2RL1, ADCY2, ARNT2, TFEC, CASP10,
IPO7, RPS4Y1, LDHB, PDGFC, KRT1, MTUS1, PDXDC1, HOXB6, LGR4, PSMC3, MFHAS1, BANK1, CXCL10, ATP5MG, ALDH1A1, SFPQ, FZD5, RRP8, LSM5, PITPNC1, TRIM2, CCDC198, NRGN, TM9SF3, TUBB2A,
TLR3, DSG3, HOXC6, HERC2, MID1IP1, GTF2H5, RRS1, CUX1, SPRR1B, PRPF19, CCL8, CDC50A, PTGER2, CARHSP1, CA2, CDS1, CLIC4, SLC3A1, CIAO3, GJA1, SPINK5, CES3, SHC1, CRYBG1, HBD,
CADM1, ELP1, PAX5, LY6D, LTF, NLRP2, NAGPA, CLEC2B, APLP2, SFRP1, MSMB, TLE4, HMOX2, ST6GALNAC5, NPTX1, ACSL1, NFATC3, PLCB1, CDC25A, RAB11FIP3, PLEKHA5, DSG1, BMP4, HAVCR1, MIPEP,
FGFR2, LRRC31, PRUNE2, RNF11, TARP, REXO2, HOPX, MMP12, LEF1, SULT1C2, PLA2G2A, GLB1L2, IARS2, SMAD1, TACSTD2, CPSF6, MRPL15, TFAP2C, RETREG1, CEP57, RRM2, MTCH2, SLC6A8, SGK1, BTBD3,
NUBP1, ACTR3B, S100A12, CHGB, SLC31A2, BCR, DNAJA3, PRDX2, HTATIP2, RRAS2, KRT6A, KBTBD11, AMD1, PHB2, CRYM, LY6E, ALDH2, FABP6, NCK2, RAB40B, SERINC5, NOX4, SAP30, TM4SF20, FKBP1A,
TBC1D4, PYCR1, DPP4, RASGRP1, CCR2, FBXO11, SC5D, PERP, IMPA2, ADM, ASRGL1, CAMK2N1, PMM2, COBLL1, RAB4A, HMG20B, HOXC10, CD40, ATP8A1, SLC27A3, PTS, CLCA2, MAOB, MDFIC, FGFR1,
SORL1, HMGCS2, COL15A1, DLD, HELLS, TIMM13, IL32, SCGB2A1, TMEM177, CXCL14, WBP11, CD9, ACAD8, FGD6, PLEKHA1, RAD23B, PHOX2B, FOXM1, SERPINB4, NELL2, MYBL1, CCDC86, HSPA8, GBA3, PRAME,
ESRP1, IPO13, PNMA8A, FASTKD5, FSD1, MAGEA4, GREB1, KLHL21, IGF2BP3, NHERF1, PLA2G4A, MAVS, CTSC, TPD52L1, SLC18A2, HAPLN1, MT1E, NMT2, SST, ITGA6

Down-regulated or lower (249):
ACSL4, ADIRF, ADO, AKR1B10, AKR1C1, AKR1C2, AKR7A3, ALB, ANXA6, APBB2, AREG, ARL4A, ASNS, ASPH, ATF3, AZGP1, BCAM, BIK, BRD2, BTG1, C1QTNF3, CAP2, CASP2, CCT2, CDC42SE1,
CEACAM6, CES1, CFB, CFH, CLEC3B, CLIC5, COL4A5, COL4A6, COL5A1, COL5A2, COMMD3, COMP, CP, CPA3, CPNE1, CRABP1, CRIP2, CRK, CSDE1, CSRP1, CX3CR1, CXCL2, CXCL8, CYP4B1, DALRD3,
DCP2, DDIT4, DDX3Y, DHRS2, DNAJC12, DNPH1, DUSP5, DXO, EFHC1, EFHD1, EIF1AY, EIF2S3, EIF5, ELN, ENPP1, ENPP4, EYA2, FAM107A, FAP, FBLN1, FGFR4, FIBP, FLOT1, FMO2, FOSB,
FTH1, FUT8, FXYD1, G3BP1, GADD45B, GAS1, GATM, GCLC, GGH, GNAS, GOLGA8A, GOLIM4, GOLPH3L, GPC3, GPRC5A, GPX2, GSAP, GSDME, HIP1, HMGCS1, HNRNPL, HPRT1, HSP90AA1, HSPA13, IER5,
IFI44, IFI44L, IFI6, IFITM2, IFRD1, IGHMBP2, IKZF1, IL10RB, IL6, IL7R, ING3, INHBA, INHBB, INSIG1, IRF9, ITM2A, JCHAIN, KCNN4, KDM5D, KRT19, KRT23, KRT7, KRT81, LDOC1, LEPR,
LIF, LIMCH1, LITAF, LMCD1, LPL, LRRC15, LRRC17, LTBP1, LXN, LYPD1, MAP1B, MCTP1, MEIS1, MFAP4, MLPH, MMP19, MTERF3, MXI1, NAMPT, NEBL, NEU1, NFIL3, NMRK1, NR0B1, NR1D2,
NUTF2, NXT2, OBSL1, OLFML2A, P4HA1, PADI2, PBX3, PCDH17, PCK2, PDE4DIP, PDGFRB, PEG10, PHF11, PIP, PJA2, PLAT, PLPP2, PLSCR3, PPP1R15A, PPP2R5E, PSMD10, PTN, PVALB, QDPR, RAB14,
RARRES1, RCAN1, RGS2, RPS6KA5, RSRC1, RSRC2, RSRP1, S100A14, S100A2, SCGB2A2, SELENOP, SEMA3C, SERPINA3, SH3BGR, SH3BP4, SH3GLB2, SIK1, SLC12A2, SLC20A1, SLC26A2, SLC7A11, SLIT2, SLPI, SMARCA2, SMYD3,
SORD, SOX11, SPART, SPATS2L, SPINK1, SPRED2, SQLE, SSR3, STC2, STK26, STUB1, SULF1, SYBU, TBC1D9, TCF4, TCFL5, TES, TF, TFAM, TFF3, TFRC, TIMP3, TIPRL, TM4SF1, TMEM14A,
TMEM176A, TMEM260, TMPRSS3, TNFAIP3, TNFAIP6, TNNI2, TNNT1, TPD52, TPSAB1, TPSB2, TRIO, TRIP6, TSPAN8, TXNIP, UAP1, UCHL1, UGDH, UPK1A, WSB1, XAF1, XBP1, ZBTB38, ZIC1, ZNF331
